Set: LJP009 MCF7 24H-dasatinib-10
Species: Homo sapiens
Database: Enrichr library LINCS L1000 Chem Pert
Set type: genes differentially expressed after treatment with a drug or compound
Resource: https://clue.io/

Up-regulated or higher (75):
SERPINA3, SFRP1, CXCL5, SESN1, ECM1, GALNT6, LXN, FABP4, APP, KDELR3, GOLGA8H, NREP, HOXA5, F12, ERBB2, RAP1GAP, DDR1, MLPH, FEZ2, EPHX1, LY75, NUCB2, ITGB5, RAD23B, SELENBP1,
AGR2, RRAGD, LTBP3, TENT5A, SH3BP5, ALOX5AP, NCAM1, MAOA, BDH1, GREM1, RBKS, PRR7, IGFBP3, LAMA3, APOD, CDK5RAP3, CKAP4, DUSP4, RHOB, CRELD2, SQSTM1, DCN, FBXO7, LOC100272216, MYO5C,
SORBS2, CD9, IER3, SFRP4, ZNF589, FST, PTP4A1, GPX3, IFI6, IGL, H1-0, GLRX, TSKU, SERPINF1, WSB1, IGHM, POSTN, PRR15L, BZW2, TMED3, CEACAM6, PLCB4, LAMC2, GPR183, SCGB2A2

Down-regulated or lower (62):
- ADH5 (alcohol dehydrogenase 5 (class III), chi polypeptide)
- ADIRF (adipogenesis regulatory factor)
- ADM (adrenomedullin)
- AKR1C1 (aldo-keto reductase family 1 member C1)
- ALDOA (aldolase, fructose-bisphosphate A)
- ANPEP (alanyl aminopeptidase, membrane)
- B4GALT5 (beta-1,4-galactosyltransferase 5)
- C6orf62 (chromosome 6 open reading frame 62)
- C7 (complement C7)
- CCDC86 (coiled-coil domain containing 86)
- CDKN1C (cyclin dependent kinase inhibitor 1C)
- CEBPA (CCAAT enhancer binding protein alpha)
- CGRRF1 (cell growth regulator with ring finger domain 1)
- CKS2 (CDC28 protein kinase regulatory subunit 2)
- CREG1 (cellular repressor of E1A stimulated genes 1)
- DAPK1 (death associated protein kinase 1)
- DHRS2 (dehydrogenase/reductase 2)
- DYNLT1 (dynein light chain Tctex-type 1)
- EGLN3 (egl-9 family hypoxia inducible factor 3)
- F2RL1 (F2R like trypsin receptor 1)
- FABP5 (fatty acid binding protein 5)
- FBN2 (fibrillin 2)
- FOXD1 (forkhead box D1)
- GBP1 (guanylate binding protein 1)
- GCH1 (GTP cyclohydrolase 1)
- GJA1 (gap junction protein alpha 1)
- GSTA1 (glutathione S-transferase alpha 1)
- HOPX (HOP homeobox)
- HOXC6 (homeobox C6)
- ID1 (inhibitor of DNA binding 1)
- ID2 (inhibitor of DNA binding 2)
- IER5 (immediate early response 5)
- IRF1 (interferon regulatory factor 1)
- KLF10 (KLF transcription factor 10)
- KRT17 (keratin 17)
- LMO2 (LIM domain only 2)
- LOXL1 (lysyl oxidase like 1)
- LPAR6 (lysophosphatidic acid receptor 6)
- MACF1 (microtubule actin crosslinking factor 1)
- MATN2 (matrilin 2)
- MSMB (microseminoprotein beta)
- MYC (MYC proto-oncogene, bHLH transcription factor)
- NEFH (neurofilament heavy chain)
- NELL2 (neural EGFL like 2)
- NHERF1 (NHERF family PDZ scaffold protein 1)
- NR2F1 (nuclear receptor subfamily 2 group F member 1)
- NR2F2 (nuclear receptor subfamily 2 group F member 2)
- PDGFC (platelet derived growth factor C)
- PHACTR2 (phosphatase and actin regulator 2)
- PLAGL1 (PLAG1 like zinc finger 1)
- PRF1 (perforin 1)
- PRKCD (protein kinase C delta)
- SERPINB3 (serpin family B member 3)
- SERPINB5 (serpin family B member 5)
- SERPINE2 (serpin family E member 2)
- SKP1 (S-phase kinase associated protein 1)
- SPINK1 (serine peptidase inhibitor Kazal type 1)
- TAGLN (transgelin)
- TRAPPC6A (trafficking protein particle complex subunit 6A)
- UGDH (UDP-glucose 6-dehydrogenase)
- WT1 (WT1 transcription factor)
- ZFP36L1 (ZFP36 like 1 zinc finger CCCH-type)
